# zaprinast-6749

Organism: Homo sapiens
Source: Harmonizome dataset CMAP Signatures of Differentially Expressed Genes for Small Molecules
Set type: small molecule perturbation
Association: gene-small molecule associations by differential expression of gene following small molecule perturbation
Measurement: gene expression by microarray

Increased expression (99):
- CHRNB3 (cholinergic receptor nicotinic beta 3 subunit)
- SCML2 (Scm polycomb group protein like 2)
- C3 (complement C3)
- AAGAB (alpha and gamma adaptin binding protein)
- BNC1 (basonuclin zinc finger protein 1)
- NOD1 (nucleotide binding oligomerization domain containing 1)
- ARHGAP22 (Rho GTPase activating protein 22)
- LOXL3 (lysyl oxidase like 3)
- DAPK3 (death associated protein kinase 3)
- KIAA0040 (KIAA0040)
- GK3 (glycerol kinase 3)
- ARL14 (ARF like GTPase 14)
- PSORS1C1 (psoriasis susceptibility 1 candidate 1)
- CES1 (carboxylesterase 1)
- SGCD (sarcoglycan delta)
- ECM2 (extracellular matrix protein 2)
- CASKIN2 (CASK interacting protein 2)
- FAM234B (family with sequence similarity 234 member B)
- CEMIP (cell migration inducing hyaluronidase 1)
- AKR1C2 (aldo-keto reductase family 1 member C2)
- TRIOBP (TRIO and F-actin binding protein)
- SERPINA1 (serpin family A member 1)
- KDM4C (lysine demethylase 4C)
- OAZ3 (ornithine decarboxylase antizyme 3)
- ZNF280B (zinc finger protein 280B)
- RHOT2 (ras homolog family member T2)
- KCNMB4 (potassium calcium-activated channel subfamily M regulatory beta subunit 4)
- ZNF117 (zinc finger protein 117)
- ADGRB2 (adhesion G protein-coupled receptor B2)
- ALDH1B1 (aldehyde dehydrogenase 1 family member B1)
- HIRA (histone cell cycle regulator)
- PARVA (parvin alpha)
- CNTN1 (contactin 1)
- ZC2HC1C (zinc finger C2HC-type containing 1C)
- CORO2B (coronin 2B)
- LYPD3 (LY6/PLAUR domain containing 3)
- WIZ (WIZ zinc finger)
- SLC6A16 (solute carrier family 6 member 16)
- KANSL1L (KAT8 regulatory NSL complex subunit 1 like)
- IL11 (interleukin 11)
- GABBR1 (gamma-aminobutyric acid type B receptor subunit 1)
- BTN3A2 (butyrophilin subfamily 3 member A2)
- EFR3B (EFR3 homolog B)
- H3C6 (H3 clustered histone 6)
- SLC23A2 (solute carrier family 23 member 2)
- SLC4A3 (solute carrier family 4 member 3)
- AGT (angiotensinogen)
- ZHX3 (zinc fingers and homeoboxes 3)
- GRM8 (glutamate metabotropic receptor 8)
- SOCS6 (suppressor of cytokine signaling 6)
- ACRV1 (acrosomal vesicle protein 1)
- HSD17B6 (hydroxysteroid 17-beta dehydrogenase 6)
- RAB3IL1 (RAB3A interacting protein like 1)
- RETREG1 (reticulophagy regulator 1)
- KCTD14 (potassium channel tetramerization domain containing 14)
- PSG11 (pregnancy specific beta-1-glycoprotein 11)
- SBNO1 (strawberry notch homolog 1)
- LAMC2 (laminin subunit gamma 2)
- YIPF4 (Yip1 domain family member 4)
- KRAS (KRas proto-oncogene, GTPase)
- EYA4 (EYA transcriptional coactivator and phosphatase 4)
- AURKA (aurora kinase A)
- CCDC40 (coiled-coil domain 40 molecular ruler complex subunit)
- SYNJ2 (synaptojanin 2)
- CNTFR (ciliary neurotrophic factor receptor)
- NUP88 (nucleoporin 88)
- GATA3 (GATA binding protein 3)
- CPEB3 (cytoplasmic polyadenylation element binding protein 3)
- CHRNB2 (cholinergic receptor nicotinic beta 2 subunit)
- SLC34A2 (solute carrier family 34 member 2)
- UNC119 (unc-119 lipid binding chaperone)
- UTP14A (UTP14A small subunit processome component)
- RMND5A (required for meiotic nuclear division 5 homolog A)
- DHRS7 (dehydrogenase/reductase 7)
- RHBG (Rh family B glycoprotein)
- MYBPC3 (myosin binding protein C3)
- DRP2 (dystrophin related protein 2)
- PODXL2 (podocalyxin like 2)
- SLC16A3 (solute carrier family 16 member 3)
- NFX1 (nuclear transcription factor, X-box binding 1)
- TBCD (tubulin folding cofactor D)
- ATP2B4 (ATPase plasma membrane Ca2+ transporting 4)
- ATP10B (ATPase phospholipid transporting 10B (putative))
- IL33 (interleukin 33)
- SLC4A4 (solute carrier family 4 member 4)
- B3GAT1 (beta-1,3-glucuronyltransferase 1)
- INPP5J (inositol polyphosphate-5-phosphatase J)
- RUNX1 (RUNX family transcription factor 1)
- ACSM3 (acyl-CoA synthetase medium chain family member 3)
- PRELID3A (PRELI domain containing 3A)
- ELOVL6 (ELOVL fatty acid elongase 6)
- SH3BP2 (SH3 domain binding protein 2)
- TREM1 (triggering receptor expressed on myeloid cells 1)
- LRRC15 (leucine rich repeat containing 15)
- MYH14 (myosin heavy chain 14)
- NOVA2 (NOVA alternative splicing regulator 2)
- LRRC8B (leucine rich repeat containing 8 VRAC subunit B)
- BCL2L10 (BCL2 like 10)
- GABRR2 (gamma-aminobutyric acid type A receptor subunit rho2)

Decreased expression (99):
ACE, ADAM23, C8ORF60, CARTPT, CD3D, CD68, CD72, CHM, CIDEB, CLCN5, CLCN6, CLTCL1, CPEB1, CPPED1, CSRP3, DCSTAMP, DDN, DLK2, DUOX2, EDIL3, EPN1, EXD3, EYA3, FGL1, FKBP5,
FRK, FRMD8, FRS3, FSD1, GARNL3, GDAP1, GRAMD1C, GRM4, GTF2I, H1-3, H2BC15, H3C7, HERC3, HNRNPA3P1, HSF2BP, HSPB6, IBA57, IFT140, IL36RN, INCENP, ITK, LMBR1L, LRRK1, MN1, NEUROD1,
NR1H2, NSUN6, NT5M, OCA2, OSBP2, OSMR, OTUB2, PACS1, PBOV1, PCOLCE, PDE12, PDE8B, PHEX, PKD2L2, PLEKHM2, PMFBP1, PPP1R3C, PRAMEF10, PRSS53, QSER1, RAB40A, RABL6, RAG2, REM1, SCN10A,
SCN1B, SLC16A10, SLC26A4, SLC39A7, SMR3A, SNHG3, SPEG, SPRYD7, ST3GAL5, SYTL2, TAB1, TAF15, TANC2, TBC1D22B, TGFBRAP1, TRPV6, TSC22D4, WNT1, ZBTB33, ZNF471, ZNF480, ZNF654, ZNF749, ZXDB
